# Myotonic Dystrophy 1 Markers In The Human Heart GSE86356

Organism: Mus musculus
Source: Enrichr library HDSigDB Mouse 2021
Set type: gene signatures collected for Huntington's disease research
Resource: https://www.hdinhd.org/

Genes (1091):
Cby3, Zscan10, Rflna, Thpo, Prss3l, Armh2, Trim55, Cgn, Asb5, Pcdha7, Gfi1, Notum, Ptcra, Onecut3, Gypa, Il1rapl2, Myl7, Igfals, Asgr1, Tfap2b, Slc35d3, Myoz1, Nkpd1, Grhl2, Pfn4,
Tmem233, Pygm, Lrrc74b, Sult2b1, Fgf16, Slc9a3, Gucy1b2, Nr5a1, Wdr73, Ccl24, Msln, Lrrc20, Acot11, Dmrt2, Slc17a4, Ckm, Aqp5, Rbm46, Pcyt1b, C2cd4d, Tfap2a, Noxred1, Ctsl, Dlgap5, Lhb,
Itih2, Sit1, Cd33, Ntng1, Ppp1r1b, Emx1, Mrgprb3, Cacna1b, Ceacam2, Erp27, Srr, Rnf157, Ubash3b, Scrt1, Armc12, Ldb3, Klhl14, Mettl21c, Meig1, Pcdha6, Hmgn3, Fgg, Ffar4, Tulp1, Cdc45,
Rbmxl2, Hoxa5, Lefty2, Ctnna2, Jph4, Tgm4, Ftcd, Ripply1, Mep1b, Tmem213, Tpt1, Myoz3, Rnf17, Cabcoco1, F7, Serpinb13, Il9r, Upk3b, Arc, Pet100, Plscr1, Rab3b, Cndp1, St18, Acer1,
Nudt4, Wfdc6a, Neb, Acod1, Cyp27b1, Tph2, Nlrp14, Shcbp1l, Il11, Eps8l3, Asb16, Drd1, Masp1, Matn1, Paupar, Ttll10, Cryge, Calca, Apoc2l, Tpbgl, Adad2, Klk13, Prss51, Rag2, Adgrg4,
Klhdc8a, Ccl20, Noxo1, Tlx2, Cldn6, B3galt1, Adgrf1, Serinc4, Kcnf1, Cox8c, Rxrg, Slurp1, Pianp, Dynlt4, Lypd2, Cfhr1, Prkcg, Elavl2, Ern2, Cers3, Tincr, Krtap10-4, Chga, Gprc6a, Nat1,
Cyp2e1, Dpp10, Ripk4, Gas2l2, Brme1, Gbp7, Ckap2l, Bdkrb1, Syn3, Fry, Kif26b, Spata45, Magea9, Hoxa9, Agmat, Prr18, Krt73, Kcns3, Reep1, Hsd17b6, Cysrt1, Chrna10, Vsig8, Pfdn6, Zyg11a,
Ttll2, Muc5b, Sdc1, Hsd3b9, Cenpa, Tpm3, Ttll9, Vwa3b, Pate4, Upf3b, Hhip, Nxf7, Sdr9c7, Terb1, Sh2d4b, Homer3, Nog, Pla2g4e, Tmprss4, Casp4, Ano4, C1ql2, Shisal2a, Cd27, Htr1b,
Sdr16c5, Scg5, Pcsk9, Trbc1, Slc10a2, Aipl1, Gadl1, Tmc1, Slc7a9, Ddx25, Cers1, Tmc2, Cnih2, Phf24, Syce2, Il17b, Dok5, Bnc2, Myl1, Tmem145, Tecta, Slc27a2, Trh, Tmem191, Fbp2,
Nyap1, Ablim2, Fscn2, Myh3, Fkbp1a, Fam170b, Stxbp5l, Rxfp4, Cited1, Blk, Tmprss13, Pfkfb3, Slc26a5, Gpha2, Tbx22, Akap7, Tnni1, Fez2, Wee2, Spata9, Ces5a, Myh2, Lrrc26, Hephl1, Spink13,
Tbx1, Capn11, Slc22a8, Cdhr4, Adgrv1, Esm1, Thrb, Camp, Arhgap8, Klk1b3, B3gat1, Hoxa3, Strc, Sh3gl3, Nanog, Gabrg3, Pou3f3, Htra4, Sowaha, Adm2, Grin1, Slc34a3, Kcne2, Ucp1, Dnmt3l,
Tmem215, Kcna10, Trpv6, Lsmem1, Tekt3, Catsperz, Ankrd13a, Kctd16, Gal3st2c, F2, Tmprss11a, Best3, Psca, Eomes, Nudt10, Bin1, Slc6a15, P2rx6, Serpinb7, Shd, Cacng7, Map3k15, Nanos3, Kcnh6, Pde6h,
Lrrfip2, Ccl3, Rfx4, Ranbp2, Mylk4, Eras, Ndp, Mmel1, Trim72, Tmem130, Sema6d, Rln1, Slc2a5, Trat1, Matn3, Smim22, Drd4, Actrt1, Pdcd1, Magi2, Jchain, Pnma5, Sln, Ap2s1, Ccl4,
Cfap97d1, S100z, Plekhn1, Gjc3, Adgra1, Cfap57, Ppp1r27, Myo1a, Dio1, Gsc, Ccn6, Ankrd34b, Meiob, Kcnma1, Krt14, Adarb2, Kpna7, C2cd4a, Tmem150b, Epgn, Cpne6, Agbl2, Cort, Kdf1, Nell2,
Clvs2, Grin2a, Majin, S100a3, Amot, Npy4r, Acsm4, Ccn4, Gnat2, Spock3, Rims4, Cdh3, Tsga10ip, Calhm4, Naca, Cltrn, Krtap10-30, Slc17a3, Htr1d, Stag3, Dmrta2, Abcb5, Ccdc27, Fbxo39, Nrg3,
Myl10, C1qtnf4, Plpp4, Hdac9, Fgf13, Myl6b, Bhlha9, Snora62, Dbx2, Enam, Sapcd1, Mobp, Chrm1, Olig1, Rgs8, Sh2d1a, Lct, Myom3, Lbx2, Ctxn1, Golga2, Slc6a7, Nuf2, Emx2os, Cr1l,
Tbpl2, Sack1d, Crabp2, Klhl40, Btbd17, Prb1b, Nrn1l, Cldn19, Atp13a5, Dnaaf19, Fate1, Lrrn1, Gm5414, Pfkfb1, Fcamr, Carmil2, Deup1, Trpv5, Myof, Stpg4, Tnfsf18, Gng13, Cfap43, Kcna7, Krt39,
Slc44a4, Ceacam20, Mfsd2a, Fam216b, Riiad1, Col11a2, Nxnl2, Apof, Pabpc1, Nek2, Kir3dl1, Eno3, Capn3, Unc80, Rhov, Lgi1, Daw1, Gpr26, Matk, Tchhl1, Podnl1, Mki67, Slc22a2, Lrrc56, Cdx1,
Smim31, Psd2, Nkx2-4, Aurkb, Cldn22, Gtf3a, P2ry4, Rhcg, Ryr3, Trim50, Clnk, Wipf3, Mccc1, Hnf4g, Atp1a4, Tktl2, Guca1a, Tfap2c, Macc1, Fbxo15, Gal3st1, Aqp4, Lmod1, Amelx, Otoa,
Fam181b, Hrg, Eef2kmt, Pax9, Spocd1, Cenpm, Cyp26c1, Prokr1, Slc18a1, Ankrd63, Mat1a, Dcst2, Aadacl2, Slc13a5, Khdrbs2, Espn, Ltb, Vtcn1, Hamp2, Nap1l3, Wfdc3, Dmbx1, Agxt, Lyg2, Xkr7,
Atp6v0d2, Nhlrc4, Pabpn1l, Banf1, Stpg3, Ooep, Tnnt1, Phex, Pdlim3, Gckr, Pip5kl1, Ndufs5, Stac3, Scnn1b, Lcn8, Ppef2, Slc12a5, Adck1, Tpsb2, Gpc5, Tex29, Actl6b, Cblif, Tmem253, Ccr4,
Fignl2, Pcdha10, Pcbp3, Gpt2, Slc35g3, Tm4sf19, Pitx1, Upp2, Ffar3, Pnpla1, Kcnk10, Htr2a, Fancc, Lefty1, Mylk2, Styk1, Acsf2, Aanat, Ugt1a9, Apoa4, Rtkn2, Tdh, Smim18, Ccdc73, Igdcc3,
Dqx1, Kcnb2, Kcnv1, Tarbp1, Klrc2, Ccl22, Otud6a, Cldn7, Clrn3, Prkag3, Mpp4, Fem1a, Igsf9b, Ddi2, Ccdc178, Entpd8, Kera, Syndig1l, Fscb, Gp9, Siah3, Wnt8b, Dleu7, Kcns1, Upk1a,
Cd5l, Trpm1, Oxt, Htr3b, Mapk15, Dnah10, Duoxa2, Mustn1, Skap1, Rimbp2, Pcdh15, Chodl, Ntrk3, Sfrp2, Cst9, Tafa4, Rdh5, Ulbp1, Aoc1l1, Hoxb7, Dusp26, Cfap65, Pxt1, Elfn2, Krt40,
Ccdc190, Ascl5, Astl, Prkn, Cnksr1, Tgfb2, Lta, Pclo, Klk6, Nnat, Ly6g6f, Ccdc38, Actl7b, B4galnt2, Prr27, Bicdl2, Dydc1, Dyrk1b, Mybpc1, Prrx1, Shisa2, Lemd1, Tmod1, Spns3, Cdh15,
Clvs1, Hoatz, Slc36a2, Chrna2, Gcm2, Rassf6, Fcrl5, Ttc23l, Lrrd1, Mstn, Grhl3, Lrrtm3, Sim2, Try5, Mansc4, Trgc3, Fndc7, Obp2b, Dnajc5b, Lrp1b, Tle6, Arl5c, Pkmyt1, Wfdc2, Snhg6,
Casq1, Gria3, Hoxd8, Cage1, Nxn, Crocc2, Tm4sf20, Hnf4a, Mpl, Epyc, Angptl6, Cacna1e, Luzp2, Lrrc38, Prr15l, Gstt2, Slc9a2, Rtbdn, Ermn, Wdr72, Muc16, C2cd4b, Dlgap2, Cldn24, Npffr2,
Gdnf, Gdf5, Caln1, Ndst4, Tenm1, Ndufb9, Mab21l4, Cdh13, Xirp2, Esco2, Syne4, Slc25a48, Acr, Miox, Adcy8, Lrit1, Gdpd4, Hcn1, Slc6a11, Hipk4, Tmem92, Rln3, Pmfbp1, Tex35, Trim31,
Trim46, Dmrtb1, Mroh9, Mroh7, Hao1, Itgb6, Rsph6a, Prss8, Clca2, Klhl10, Lhfpl4, Npas1, Dcbld2, Lrrc18, Myh4, Pate1, Tsga13, Ambp, C1qtnf9, Mmp21, Magea6, Foxd4, Adra1d, Klf14, Col22a1,
Slc35f4, Fam217a, Tnip3, Lrrc43, Lix1, Gzmn, Il5ra, Gabrd, Hnf1a, Slfn14, H3c15, Prdm13, Cldn2, Sfxn4, Maged1, Proz, Krt20, Hecw1, Cenpf, Sec14l3, Cux2, Ido2, Smim17, Ebi3, Gpr158,
Pglyrp1, Orm1, Chad, Cacnb1, Abhd16b, Mical3, Ncmap, Rtn4r, Rxfp1, Calcr, Unc13c, Ssr3, Lgals9, Tnnc2, Gcnt3, Sfta2, Sap25, Mpo, Rho, Nron, Rfx8, Syt2, Myf6, Asb17, Cd7,
Sfrp5, Krt23, Map2k6, Mrln, Prg2, Ctrb1, Stmn2, Tsacc, Fam187b, Vgll1, Pkib, Ly6g6c, Icos, Rimbp3, Tex55, Lonrf2, Serinc2, Rsph4a, Clca1, Wdr93, Fxyd7, Ndufa10, Boll, Cplx3, Nat8f6,
Il13ra2, Atp2b2, Il31ra, Fgfbp1, Mlc1, Ism2, Lgr5, Dcx, Sall4, Plek2, Tbx4, Krt222, Foxj1, Lkaaear1, Dkk1, Galntl5, Ppp1r1c, Ccdc33, Eddm3b, Chst4, Gngt1, Sult1e1, Sp7, Fcrl1, Pde6g,
Hax1, Tmprss12, Myot, Srgap3, Tmem158, Anxa8, Hoxa6, Pcdha11, Camkv, Serhl, Tnik, Ripply2, Wfdc8, Panx2, Lrrc71, Zic1, Btc, Pmel, Tmem72, Krt5, Tmem125, Pdia2, Sez6, Tmem52, Osbpl7,
Atp1b4, Ccdc83, Muc19, Wnt16, Nectin4, Lipf, Ppm1n, Prkg2, Fbxo24, Lrit3, Serpine1, Cdh18, Ocm, Pcp2, Bpi, Tex38, Susd3, Rbp2, Slc29a2, Krt80, Capza3, Scn10a, Gbp2b, Jph3, Cldn1,
Cenpw, Fzd9, Sim1, Galnt9, Anp32a, Rgsl1, Sgcd, Chka, Stap1, Cracd, Drc11l, Rtn4rl2, Tex22, Tex44, Rptn, Trim10, Gjb3, Pdzd7, Crb3, Mroh2b, Ppp1r2, Icam5, Apoc4, Alox15, Fgf22,
Actn2, Usp12, Prrx2, Hsf2bp, Acacb, Slc10a4, Actl7a, Gpr132, Ankrd22, Chit1, Ngef, Gpr55, Syt10, Fam47c, Hgfac, Phox2a, Pcsk1n, Rs1, Tmem238, Trappc3l, Crybb3, Myo3b, Exoc3l4, Fbll1, Dlgap3,
Dlx1, Ugt1a1, Tmod4, Usp32, Usp43, Ifnb1, Anxa13, Tnfaip8l3, Mia2, Rad9b, Serpinb2, Slc17a8, Rnf183, Gucy2f, Drd2, Nfu1, Fhl1, Wnt10a, Syt3, Svil, Pth2r, Slc25a2, Septin3, Tnc, Aqp6,
Armh1, Foxi3, Ccl7, Kif6, Nkx2-6, Kiss1, C9, Spink6, Slc38a4, Selenok, Rd3, Fras1, Crlf2, Hk2, Ctse, Rprml, Onecut1, Slc24a5, Ccin, Ezhip, Myrfl, Hao2, Cdh20, Top2a, Krtap12-1,
Klrc1, Slc26a3, Oca2, Qrfp, Hoxc9, Tedc2, Cldnd2, Ppp3r2, Slc38a8, Ube2h, Sh2d7, Rrh, Klhl33, Mybl2, Dlx3, Slc39a5, Baat, Insl3, Dcst1, Lypd3, Ankrd55, Krt24, Mogat2, Tmem151a, Neu4,
Grk1, Frmpd3, Otc, Ggn, Nrxn2, Rhbg, Ncr1, Efcab10, Fam181a, Them5, Tex46, Castor2, Mrgprd, Slc39a12, Snca, H2ab2, Adcy2, Glis1, Lipn, Csnk1a1, H3c13, Lhx2, Phka1, Slc22a6, Nebl,
Cutc, Cdnf, Nlrp6, Tigd3, Rad23a, Hapln4, Ankrd1, Pld5, Serpinc1, Ahsp, Syt6, Slc5a5, Sox21, Abcg5, Nlrp2, Cdsn, Elovl3, Ankfn1, Fam72a, Atp2a1, Lmo7, Sucnr1, Nxpe2, Bola3, Acot6,
Ascl3, Ssc4d, Cenps, Scgb3a2, Synpo2, Antxrl, Rabl6, Akr1d1, Defb1, Hsd17b2, Cc2d2b, Ankrd23, Trdn, Ms4a1, Ms4a3, Prr19, Sp6, Pnldc1, Cyp7a1, Drc12, Ctla4, Asb9, Celf3, Crispld1, Krt15,
Tmsb15a, Unc5d, Mucl3, Tspo2, Lmx1a, Nhlh1, Nlrp5, M1ap, Cngb3, Eno4, Rhebl1, Obp2a, Spata22, Fgf6, Bpifb1, Lrrtm1

Study: GSE86356
